BRD-K93578426_-666_HEPG2_6.0_h_10.0_um
Homo sapiens, Harmonizome dataset LINCS L1000 CMAP Signatures of Differentially Expressed Genes for Small Molecules

Set type: small molecule perturbation
Association: gene-small molecule associations by differential expression of gene following small molecule perturbation
Measurement: gene expression by L1000 assay

Increased expression (55):
1060P11.3 AHNAK CAMK2N1 CCND2 COL15A1 CRYZ CSGALNACT1 CTSV CYP1B1 DDIT4 DSP EGLN3 FDFT1 FZD5 GLRX GRIA2 HERPUD1 HLA-DQA1 HMGCR HMGCS1 IGFBP5 JCHAIN KIAA0753 KRT17 LGALS1
LGR5 MAP7 MEIS1 MELK MYOF NCALD NDP NT5E PCLAF PON2 PSIP1 PTP4A1 RAB25 RALB RNF167 SAT1 SCGB1D2 SCGB2A1 SERINC5 SERPINA1 SERPINE1 SSBP2 STC1 STEAP1 STX1A
TIPARP TMEM14A TPD52 UBE2A XBP1

Decreased expression (32):
NFIB, NXN, SAMD4A, RRS1, STAT3, SPRY2, RPS11, VAT1, TNNT1, ADH1B, MAGEA3, TENT5A, APOD, ZNF91, ZNF512B, KCNJ16, BAX, LPL, PPP1R14B, STUB1, NME4, CRYAB, SOX4, LAPTM4B, BEX3,
CDC25A, C7, PRR7, CRK, MAGEA1, BCL6, IL7R
